Cell-essential genes in B16-MO4
Mus musculus, BioGRID ORCS

Cells: B16-MO4 (Melanoma Cell Line)
Setup: Timecourse, 17 Days
Phenotype: cell proliferation
Library: mTKO (mouseTKO) (CRISPRn, knockout, Cas9)
Format: Pool, negative selection
Genes scored: 19466
Analysis: BAGEL
Hit criterion: Score.1 (Bayes Factor) > 5.0
Study: Lawson KA (2020), PMID 32968282

Hits (2060):
Banf1 Tsr2 Preb Oip5 Rpl11 Alyref Tubb5 Nle1 Isg20l2 Rps3 Dbr1 Sod1 Rps5 Exosc7 Pold3 Pfn1 Mars1 Snapc5 Gnas Ddx54 Wdr33 Rfc3 Eef1a1 Gpn3 Nedd8
Psmb5 Nip7 Rpl10 Atp5f1a Hjurp Emg1 Cnot3 Hars1 Top3a Nudt21 Qars1 Hdac3 Rpl4 Slc3a2 Scap Sod2 Sox10 Tsen54 Hspa5 Sde2 Pmpcb Rpsa Smc1a Txnl4a Dnm2
U2af1 Eif6 Utp4 Rps11 Mrpl41 Wdr82 Mcm6 Usp39 Mrps24 Pole2 Nup85 Gnl3 Kpnb1 Dpagt1 Ubtf Mepce Polg2 Impdh2 Sfi1 Supt16 Dkc1 Pafah1b1 Cct3 Aldoa Dad1
Kat8 Polr3h Mvd Ddx49 Taf13 Hira Thg1l Rpl10a Polr2h Sys1 Snrpd1 Pop7 Gnl2 Psmb2 Atp6v0c Snrnp40 Mcrs1 Ube2i Prpf8 Sf3a2 Med18 Chek1 Eif3m Cdk1 Xrn2
Mtg2 Mrto4 Rpl18a Pgm3 Dhx15 Polr2l Rpl7a Med20 Gins2 Psmb1 Vcp Top2a Hyou1 Wee1 Slc7a5 Smc3 Ints11 Skic8 Rpl36al Pola2 Rac1 Scfd1 Thap11 Rabggtb Rps20
Gart Dnlz Ftsj3 Mrpl57 Rack1 Rnaseh2a Fau Tomm70a Vps25 Ppan Gemin4 Pgk1 Ddx55 Igbp1 Gatb Mad2l1 Med13 Med14 Rrm1 Ppp1cb Rrp36 Pmvk Ruvbl2 Ndc80 Etf1
Psmd12 Sart3 Nup160 Rpusd4 Pcna Topbp1 Snrpb Txn1 Mcm5 Pdcd11 Mrps11 Ppil4 Nup107 Arhgef19 Polr3c Cenpm Ncbp2 Ccnb1 Mettl1 Rpl8 Bub3 Ubl5 Pgd Psmb4 Tango6
Snrnp200 Snrpg Med11 Eif3f Cfap298 Ciao2b Actl6a Mrps30 Mcl1 Sf3b3 Polr1g Ahctf1 Ddost Rbm48 Cct7 Hspa9 Psmg4 Mogs Pgam1 Ppp1r8 Cops6 Orc5 Exosc4 Dtl Nol11
Cpsf6 Ppat Atp5f1b Ran Sf3b4 Wdr3 Polr1c Rbx1 Hmgcs1 Thoc3 Ogdh Nup43 Pcid2 Crcp Tsr1 Cebpz Rfk Psmc4 Bccip Wdr1 Rps9 Mthfd1 Arglu1 Vmp1 Slc7a6
Ciao3 Rangap1 Wdr12 Fnta Ddx27 Snrpd3 Pkm Rpl28 Mrps16 Wdr73 Romo1 Snrnp25 Rpl13 Pelp1 U2af2 Mrpl10 Rps26 Aamp Efl1 Sf3b5 Nsmce3 Rrp9 Anapc11 Kif4 Rpia
Umps Snapc3 Prpf38a Rcl1 Kansl2 Pars2 Mgat1 Eif2b1 Tut1 Sae1 Abce1 Naca Dhps Capzb Dync1h1 Nol9 Dclre1b Psmg2 Birc5 Znhit6 Polr3a Ciao1 Cenpn Tamm41 Smu1
Spc24 Mitf Cpsf3 Atad3a Psma3 Prpf38b Cenpp Hspd1 Pabpc1 Traip Kat5 Noc3l Slc7a1 Hsd17b10 Ddx39b Srp72 Srp9 Polr2i Dohh Sap30bp Mrpl24 Mrpl4 Tomm40 Copz1 Duxf3
Cds2 Eef2 Tbca Atf4 Rnaseh2c Adat3 Rpl23a Uba1 Zfp407 Hinfp Tcof1 Polr3b Sbds Nop16 Brix1 Nat10 Mphosph10 Utp11 Ccdc12 Yeats4 Mrpl20 Cad Suds3 Ndufs8 Rrp7a
Ncbp1 Mybl2 Ppp4c Prc1 Cox19 Gar1 Ankle2 Uri1 Nup54 Ercc3 Txnl4b Elp1 Ell Cct4 Nol10 Cdc73 Mybbp1a Gcn1 Cops3 Mettl14 Lsm5 Rpl24 Ndor1 Puf60 Mrpl12
Shq1 Mrpl51 Rad51 Snrnp70 Eif1ad Srrm1 Gpn2 Tmem82 Letm1 Imp3 Actr10 Psmb7 Pnkp Nup93 Gtf2f2 Rpl12 Ggps1 Cpsf2 Tsfm Ndufb11 Vars1 Rabggta Dimt1 Cenph Atp2a2
Lsm7 Kansl3 Pak2 Smg5 Cdk9 Slc25a3 Naa15 Cenpw Actb Hsp90b1 Gemin8 Rngtt Dhodh Lsm3 Ngdn Rpl23 Rbm39 Hnrnpu Ddb1 Krr1 Fbl Cenpl Pabpn1 Slc7a6os Tmem258
Rad9a Ube2m Lsm2 Mettl3 Cops4 Sdad1 Psmd11 Gtf3c5 Mrpl18 Dis3 Sap130 Gins4 Cdk7 Gmppb Rps8 Kdsr Rpp25l Mis12 Rrp15 Rfc2 Dolk Dhdds Gtf2h3 H2az1 Ncapg
Mrpl49 Nop58 C1d Pnpt1 Chaf1b Ddx19a Nubp1 Heatr3 Eif5a Nsl1 Psmd14 Ska3 Nifk Prmt5 Rbbp4 Prpf4 Ipo13 Timm29 Cdc16 Sp140l2 Anapc1 Tnpo1 Ddx10 Dtymk Mrpl11
Mak16 Rpap2 Rcc1 Polr2f Srcap Rpp40 Gins3 Eif5 Vars2 Psmd6 Dars2 Lage3 Ganab Iscu Dhx16 Abt1 Lsm4 Bms1 Dnm1l Ears2 Utp23 Mms22l Prmt1 Naa25 Ctps1
Coa6 Psmb6 Rpp38 Eif3d Psma6 Mrpl52 Toe1 Brat1 Ssu72 Ctdp1 Polr1d Hus1 Copb2 Eef1e1 Nup205 Med12 Zbtb35 Trmt112 Polr1b Trit1 Snip1 Copa Cenpa Rfc1 Osgep
Ermp1 Ints4 Ddx3x Psma2 Supt5 Sec63 Wdr46 Rps4x Tcp1 Alg1 Bcs1l Cct5 Chmp6 Kars1 Nudcd3 Mrps25 Fars2 Ppp1r10 Myh9 Taf1a Ndufs1 Samm50 Ndufs5 Arcn1 Tfap2a
Farsb Magoh Qrich1 Ppcs Clp1 Cox4i1 Dnajc9 Pfas Nom1 Psmd1 Cdc5l Psmd4 Dut Metap1 Pomp Exosc2 Espl1 Rnf20 Rnaseh2b Rbm17 Dhfr Ddx59 Cct2 Lrr1 Mrpl47
Tpi1 Pyroxd1 Exosc3 Mre11a Fignl1 Znhit2 Ufd1 Prpf31 Clcc1 Cdc45 Fdxr Scd2 Yars1 Ndufa13 Atp6v0b Hars2 Ak6 Palb2 Polr1f Uso1 Psmd3 Haus7 Bud23 Mphosph6 Eprs1
Rpp21 Sf3a3 Rfc5 Cox20 Rpl13a Srp68 Rps29 Polr3d Mcm3 Wdr18 Prelid3b Tsg101 Naa38 Ppwd1 Wdr43 Msto1 Haus1 Huwe1 Wdr4 Rrp12 Brd2 Ppa1 Chordc1 Prim1 Elp2
Coa7 Nploc4 Utp3 Isca2 Oxa1l Exosc8 Tfam Atp6v1b2 Rad17 Mrpl32 Adsl Exosc10 Tma16 Pitrm1 Pold1 Ash2l Timm13 Ubr5 Polr2g Uqcrfs1 Rps19 Prpf19 Bysl Mrpl38 Dnajc2
Urod Cenpo Wdr75 Pcbp1 Glrx5 Erlin2 Lmnb1 Ndufa2 Ints5 Gtf2b Fdx2 Rpl19 Nop14 Rrs1 Eif4a3 Polr2c Bub1b Rpl37 Polr2j Ndufab1 Alg2 Phf5a Dux Wdr74 Ruvbl1
Chmp4b Upf2 Virma Med24 Srsf1 Xpo1 Rps7 Hemk2 Med30 Rbm19 Atp6v1e1 Timm44 Seh1l Uxt Nolc1 Tfb1m Aasdhppt Rpain Ddx47 Bud31 Nol6 Ctr9 Cinp Ttc27 Nus1
Bard1 Rpf2 Ccnk Cfap20 Eif2b3 Arf4 Mms19 Brf1 Coasy Ttk Kri1 Psmc2 Tubg1 Hscb Phb2 Gemin6 Psmg1 Eif2s3x Psma5 Nedd1 Tonsl Pes1 Vps4b Ipo4 Hypk
Pop5 Aurka Tinf2 Cul3 Polr2d Ppil2 Psmg3 Mrps18a Taf5 Naa20 Eif2s1 Dscc1 Rps2 Timm10 Anapc2 Trmt6 Noc4l Kif18b Rpe Fam50a Hcfc1 Trnt1 Rps21 Med17 Dmap1
Nucleolin Rbm22 Polr1a Pgs1 Snapc1 Ticrr Plk1 Snapc4 Eefsec Polr1h Sf3b6 Naa30 Rad1 Uhrf1 Kin Haus5 Hmgcr Dcaf1 Mrpl35 Mrps5 Terf1 Eif4a1 Hspa14 Heatr1 Eif2b5
Zwilch Cenatac Ap2s1 Psma1 Metap2 Emc6 Trub2 Cdin1 Snw1 Ipo11 Grwd1 Imp4 Cul2 Pwp2 Elp4 Taf1d Cdc37 Ddx18 Smn1 Rbm33 Trappc5 Zbtb8os Ddx5 G6pdx Taf1b
Cars2 Mis18a Utp15 Zzz3 Exosc5 Ankmy2 Wac Dhx9 Ldlrad1 Snrpa1 Nae1 Polr2e Gtf2a2 Brd8 Tardbp Spring1 Gtpbp4 Nsmce1 Ndufa1 Cenpt Smc2 Elp5 Rnmt Acd Eif3b
Tti2 Uba3 Kif23 Purb Dctn2 Aar2 Ints9 Gfpt1 Fcf1 Dsn1 Rnasek Get1 Mrpl45 Nsmce2 Spen Cse1l Dcaf13 Smarcc1 Trmt61a Setd1a Rpl38 Aurkaip1 Ttf1 Mettl16 Srbd1
Spout1 Pold2 Trappc8 Rbmx2 Ddx56 Arfrp1 Sfswap Wars2 Rnf40 Bop1 Idi1 Ola1 Pmm2 Utp6 Wdr36 Atp1a1 Hnrnpk Timm50 Gpkow Dctn4 Trappc1 Ccdc86 Mrps34 Ndufaf1 Xab2
Rps12 Eif2b2 Gak Incenp Ppcdc Mlst8 Uba2 Cenpi Crnkl1 Taf1c Klf16 Eno1 Ndufb9 Rbbp6 Pelo Eif3g Rae1 Snrpe Nup133 Nudc Med22 Tbp Hnrnpab Ccna2 Zpr1
Lin54 Alg14 Slc25a37 Kansl1 Gtf2h2 Ttll2 Phb1 Ecd Mrpl44 Isy1 Pfdn5 Armc5 Psma7 Ell3 Nup214 Csnk2b Ltv1 Nop2 Thoc1 Ercc6l Rpl37a Dph5 Ccnh Paics Uqcc2
Ice1 Psma4 Sacm1l Igsf21 Dctn5 Urb1 Srp14 Nars1 Ppp4r2 Ppp1r7 Rps14 Ndufv2 Dynlrb1 Gtf2f1 Mtrex Zfp622 Hspb7 Recql4 Ss18l2 Arpc4 Rps13 Rpa1 Psmd7 Wdr5 Prelid1
Naa35 Las1l Tbcd Rps10 Rpl30 Fbxo5 Med6 Gtf2h1 Tiprl Mrps2 Trir Lyrm4 Polrmt Fen1 Snrpd2 Rtcb Mrpl3 Naf1 Mtpap Mrpl17 Ddx6 Vps16 Rpl27a Lonp1 Eif3l
Pggt1b Eftud2 Smc4 Srsf10 Yars2 Polr3k Yrdc Fam131c Smpd4 Anapc4 Stub1 Ugp2 Ssrp1 Nop9 Spc25 Utp18 Tubgcp4 Mau2 Rbbp5 Psmc1 Med1 Nars2 Dars1 Riok1 Knl1
Adat2 Zfp207 Pfdn2 Aars1 Psmc5 Supv3l1 Elp3 Utp20 Gpx4 Kdelr2 Nfs1 Srarp Med16 Atp5f1d Dnajc8 Ercc2 Chp1 Pole Trmt10c Rab2a Taf6 Ddx51 Sec61a1 Paf1 Napa
Tsen2 Rsl1d1 Ncapd3 Numa1 Gapdh Rpl7 Cog2 Anapc5 Mrm2 Abcb7 Armc7 Elp6 Ints7 Haus8 Pmf1 Qrsl1 Prkra Wdr55 Ppp1r11 Rpl35a Exoc3 Prpf6 Sec62 Cwc27 Rbm15
Cdipt Ykt6 Ndufs2 Bap1 Orc6 Acly Med8 Cog1 Racgap1 Stil Rpl14 Ybey Cct8 Mars2 Slc25a34 Mtor Mrpl50 Ubr4 Keap1 Iba57 Rpl17 Srsf7 Ptar1 Trpm7 Brf2
Lsm8 Slc35a1 Eaf1 Grpel1 Gng5 Rtf2 Mrps27 Mcm2 Thoc7 Aqr Dnaaf5 Thoc2 Mrpl15 Mrps15 Upf1 Ddx24 Necap2 Snf8 Rars1 Mvk Prorp Zrsr2 Cpsf1 Nr2f2 Atp6v1a
Crtc2 Telo2 Gpn1 Eed Fastkd5 Yju2 Plekhm2 Mrps14 Med26 Prkrip1 Mims1 Zfc3h1 Strip1 Smndc1 Oxsm Pot1a Clcnka Mrps6 Rint1 Ncapg2 Pnn Usp7 Ap2m1 Sars1 Atp6v1c1
Stx5a Nkap Ddx41 Gfer Cox6c Pa2g4 Faf2 Zng1 Dusp12 Eif2s2 Tfrc Atp6v0d1 Atosb Vps72 Pop4 Luc7l3 Ints1 Rimkla Zfp106 Nol3 Terf2 Pdcd7 Mrps12 Pced1a Ebna1bp2
Aco2 Tars2 Cs Dnaja1 Exoc8 Clns1a Ppp1r12a Gmps Ctu2 Trmu Arl2 Yae1d1 Rpl6 Psmd8 Rad21 Dpm2 Trappc3 Dlst Shoc2 Strap Cyc1 Znhit1 Flt4 Nfyc Xrcc3
Cmas Parn Ppp2ca Afg2a Med21 Gtf2h4 Ess2 Nr4a3 Cdc42 Guk1 Zcchc9 Ranbp3 Plrg1 Fntb Slu7 Dlgap5 Psmd2 Ska2 Rcc1l Srek1 Get3 Kmt5a Psme3 Nmd3 Usp36
Ddx21 E4f1 Mastl Eif3c Gtf3a Ehmt1 Atrip Ppp2r3c Gps2 Uba5 Fxn Mrpl36 Dnttip2 Naa50 Dnttip1 Gnl1 Wtap Mrps23 Elob Rpl7l1 Slc30a9 Rab14 Cox11 Smc5 Wdr25
Atp6v1f Gpatch1 Ints14 Mrps10 Zfp830 Tdg Nvl Taf3 Nsmce4a Prune1 Tufm Mmachc Vps33a Dnaja3 Ep300 Dnaaf10 Tbl3 Ddx17 Erh Zfp114 Mrpl48 Hnrnpl Rps25 Ankrd17 Ppil1
Slc52a2 Aars2 Ndufaf3 Mocs3 Sel1l Zc3h10 Ddx46 Nup153 Tex10 Tkt Wdr7 D8Ertd738e Skp2 Ss18 Nmrk2 Bod1l Ccs Atp5mf Psmb3 Ddx28 Tars1 Rpl3 Rad51c Parg Txndc17
Mrps7 Dolpp1 Cyb5r4 Med23 Snapc2 Yeats2 Med28 Rpn1 Polg Top1 Ier3ip1 Mark3 Paxip1 Srsf3 Twnk Mtrr Ppp6c Cript Tmem248 Rpa2 Elac2 Mrpl42 Taf6l Nelfb Mdm2
Ctcf Nuf2 Fblim1 Lsm12 Mrps18b Smarcd1 Ccdc137 Eif4g2 Osbp Ogfod1 Actr8 Esf1 Alg9 Mrpl22 Dync1i2 L3mbtl3 Kdm8 Inpp5a Rps19bp1 Dnal4 Polr3e Cplane2 Pak1ip1 Ddx20 Mrps22
Tubgcp2 Suz12 Nup58 Ndrg3 Dhx37 Gins1 Pdcl Mrpl43 Zbtb17 Map3k7 Tyms Cdc26 Cenpe Sdhaf2 Ilf3 Esco2 Lars1 Pcyt2 Gpr6 Tmem208 Wdr77 Ddx1 Tigd5 Mzt1 Rbm25
Gemin2 Fsaf1 Chtf8 Tbx2 Gtf2e2 G3bp1 Gdi2 Ythdc1 Or13c7d Rab7 Actr6 Cdt1 Hapstr1 2810459M11Rik Rsph1 Atp6v1h Vhl Ints10 Szrd1 Rps16 Skp1 Atpaf2 Nipbl Psmc3 Fndc10
Tprkb Nop53 Cdc27 Glul Fh1 Ttc1 Arid4a Adcy7 Lipt2 Suco Cops5 Bmpr2 Trmt5 Chchd2 Taf10 Zmat5 Nsf Sf3a1 Smc6 Zeb2 Polr1e Rrm2 Ints2 Rars2 Prkd3
Rpl35 Dhx33 Fbxl12 Srsf6 Mrpl23 Arhgef7 Mtr Gars1 Urm1 Sympk Gnb1l Mterf4 Thap1 Rpl31 Mdc1 Vma22 Noc2l Timm23 Mcm4 Mrpl46 Orc1 Timm22 Coa4 Wdr38 Nup88
Ptges3 Eif3e Uqcrq Supt6 Nans Fermt2 Aatf Rpl32 Ndufa3 Taf12 Cdc6 Vps51 Mcm7 Orc4 Nprl2 Bub1 Sdhc Zfp236 Pwp1 Ncaph2 Mecr Kif11 Urb2 Srpra Bloc1s4
Cabp1 Prpf40a Man1a2 Ube2w Tada2a Idh3a Egln1 Zbtb7a Zc3h18 Ippk Clptm1 Lias Cdc7 Sptlc2 Ufl1 Atp6v1g1 Akt1 Dnajc17 Dhx36 Nhp2 Htr1d Pi4kb Bnip1 Dld Bend4
Sdhb Ppp2cb Rps17 Wdr48 Rft1 Haus6 Vps52 Bicra Zwint Rsl24d1 Med9 Gpr31b Uqcrb Vezt Gm8180 Pno1 Eral1 Cep192 Nup188 Ttc33 Nsun4 Zw10 Adra2a Gnl3l Rrp1b
Cd2bp2 Mterf3 Snu13 Taf8 Krtap4-23 Magt1 Snrpa Hoxa4 Lzic Mtg1 Ptcd3 Uqcrc2 Rabepk Ric8b Iars2 Atp5pf Btf3 Farsa Ptcd1 Slc25a26 Ndufv1 Lin52 1700066M21Rik Mnat1 Phldb3
Qpctl Snrpb2 Mrpl34 Usp5 Spcs3 Snapin St3gal5 Srsf2 Eif3i Nfia Yap1 Tbc1d20 Gps1 Srfbp1 Slc27a4 Gabra4 Fgf21 Ndufa10 Ctnnbl1 Atp1b3 Copb1 Ckap5 Supt4a Cic Dph2
Gne Nkapd1 Cdk18 Tbcb Nxt1 Zc3h3 Mdn1 Eif2b4 Dnajb13 Myc Nop56 Oaz1 Oga Pla2g3 Kcmf1 Hccs Wars1 Hsp90ab1 Zmat2 Samd1 Rbm15b LTO1 Zfp593 Gon4l Mfhas1
Anapc10 Atl2 Pinx1 Tfpt Mrps35 Eci1 Cap1 Madcam1 Syf2 Lcmt1 Lsg1 Mettl2 Usp37 Rpl5 Ugt1a1 Bcas2 Dhx8 Rnft1 Ndufaf7 Cog7 Nob1 Mrpl37 Ndufc2 Atxn10 Timeless
H1f6 Wrap53 Cope Odr4 Ndufv3 Vps29 Exosc1 Cops2 Stx4a Smg6 Katnb1 Cnot11 Txnrd1 Rps15a Rtraf Slc39a7 Scaf4 Ect2 Wsb2 Brd9 Tedc1 Msl1 Slc35b1 Exosc9 Ppm1g
Atp5me Cnr1 Donson Pgr15l Ilf2 Pdss2 Iars1 Rev3l Traf3 Npat Sprtn Ipo7 Tti1 Ppig Mrpl40 Them6 Tmem150a Zdhhc4 Fbln2 Alg13 Ahcy Ndufa5 Snap23 Ddit3 Cdk5rap3
Pus3 Gtf3c3 Eppin Haus2 Ints13 Hspa8 Brd1 Aoc2 Snrnp48 Sytl3 Rnf113a2 Tmem79 Ogt Nfe2l1 Cherp Cttn Drap1 Atic Rb1cc1 Ambra1 Tpt1 Vps11 Cenpk Lig3 Polr2b
Thap12 Padi2 Otud5 Kif18a Asxl2 Rbm14 Mark2 Phax Vapa Or2ah1 Ndufb11b Ddrgk1 Isca1 Rplp0 4933408J17Rik Ankrd49 Dbf4 Flad1 Rrp8 Mtf1 Mib1 Slc7a13 Rps18 Ddi2 Sult5a1
Zfp202 Tnpo3 Snupn Alg8 Itgb5 Foxred1 Get4 Mprip Eloc Mettl24 Actr3 Aldob Btaf1 Dna2 Hmg20b Cars1 Ndufb4 H1f4 Pik3r4 Cfl2 Ppp1r15b Trappc11 S100b Itpa Efr3a
Pam16 Gna15 Ca9 Flywch1 Adcy4 Eef1g Rpp14 Cfdp1 Eif4a3l1 Tmem203 1810009A15Rik Mrpl39 Mbtps1 Cpsf4 Uspl1 Etnk2 Mcmbp Rer1 Lmna Smim13 Nudt17 U2surp Lsm10 Pet100 Slpi
Grhpr Ndufaf6 Ska1 Impa1 Sumo2 Commd5 Gpatch4 Ttc4 4933405L10Rik Nutf2 Pisd Fkbp8 Prim2 Cox15 Slc25a22 Spmap2 Cnot8 Trappc4 Ndufb6 Crls1 Fancc Rad23b Ndufa6 Mrpl21 Atxn7l3
Npm1 Zranb1 Ino80 Malsu1 Vipas39 Bcdin3d Emc4 Ireb2 Zfp367 Sugt1 Ranbp2 Prkaca Hgs Ttyh3 Vmn1r47 Ccnd3 Gm20939 Coa8 Wdr20 Glmp Abcd4 Aurkb Sf3b2 Taf11 Vps13d
Adar Mob4 Cdca8 Dph3 Acad9 Kmt2b Clcnkb Cop1 Coq6 Ppa2 Pdhb Zcchc13 Xpr1 Zfp638 Or4f4b Fbxw11 Cdc37l1 Pla2g1b Ddx52 Orai3 Rpl18 Wbp11 Gmpr Jmjd6 Tbce
Hyls1 Taf2 Nrbf2 Cep55 Dhx38 Atm Lrp10 Sap18 Sco1 Ankrd11 Or1e22 Cnot1 Banp Sec14l4 Yy1 Rps15 Casp8ap2 Zc3h8 Hnrnpc Cog8 Caap1 Alg6 Rpl34 Msh5 Traf2
Rrp1 Rbm38 Derl2 Rps28 Rab35 Mab21l4 Tecr Vdac2 Vcf1 H2bc18 Ubr2 Ppp4r3a Tarm1 Tfb2m Atp8b2 Bora Slc25a19 Pdcd10 Lpar5 Rab34 Sec22b Xpo4 Atp5f1c Nsa2 Yme1l1
Fbxo40 Txn2 Tbcc Mnt Nrf1 Senp8 Mrpl55 Trpv4 Rbpj Spata21 Mrpl30 Acaca 43530 Mrgprd Ilk Tmem169 P2rx4 Dnah10 Sepsecs Smim14 Cyp11b2 Mc1r Tm7sf2 Sfpq Bmi1
Kmt2e Tas1r1 Paip1 Vkorc1l1 Scrib Coq2 Nsun5 Gm9847 Kidins220 Rnf39 Swap70 Ighmbp2 Dido1 Med7 Mis18bp1 Ten1 Sh2d3c Numbl Med31 Rpp30 Jund Mtx1 Mipep Kdm5a Dhx30
Pcif1 Alg11 Zkscan1 Pomgnt1 Fam53b Akirin2 Fam110a Cngb3 Actr2 Gm9970 Rps27 Rnf8 Psmc6 Dmrtc1b Cmpk1 Eif1 Scn2a Dpy30 Slc39a1 Vps54 Rnf225 Ep400 Plekhj1 Pex12 Ptgir
Nckap5 Mad2l2 Irx5 Poc1a Rad50 Akr7a5 Hnrnpa0 Ppm1d Slx4 Xylt2 Mrpl13 Gmnn Mrpl14 Rpn2 Spata46 Ubac1 Atp5f1e Gfm1 Ndufb10 Arl6ip5 Atp5po Ccnq Ddx23 Dph6 Caml
Arf1 Nbr1 Ing4 Ssmem1 Nxf1 Dazap1 Or5b106 Kpna2 Ltn1 Ints3 Tmem131l Spag7 Sec13 Xrcc6 Wdr45b Fbxl16 Ythdf2 Sema7a Cog3 Ap3b1 Emc1 Gle1 Eya2 Gfus Crmp1
Haus4 Nelfa Pik3cb Cdc40 Stx18 Slc35a2 Ttc14 Inpp5k Kdelr1 Slc26a8 Secisbp2 Sf1 Mmadhc Nfrkb Cramp1 Pigu Sin3a Rps3a1 Cmtr1 Wbp4 Thoc6 Vps18 Mrpl27 Aagab Smok2a
Crtac1 Cstf3 Marcksl1 Tpra1 Dyrk1a Ctu1 Prokr1 Elmo2 Plaa Tshz3 Sdha Setdb1 Sec24c Padi4 Klf4 Chd4 Usp15 Rps27a Gatc Dand5 Rybp Cdca3 Naglu Gfm2 Immt
Trappc10 8030474K03Rik Spopfm3 Thap2 Vrtn Ncapd2 Kntc1 Plk3 Amd1 Nbas Rtkn Mtres1 Siva1 Fjx1 Dmrtc1a Cacnb4 Vps41 Dcdc2b Nol8 Cdk12 Pitpnm1 Hacd1 Prdx3 Rptor H2bc21
Nckap5l Use1 Lmod1 Myo9b Nubp2 Map4 Oscp1 Gtf3c1 Stt3b Prpf4b
